# CPC019 HT29 6H-BRD-K08448573-10.0

Organism: Homo sapiens
Source: Enrichr library LINCS L1000 Chem Pert
Set type: genes differentially expressed after treatment with a drug or compound
Resource: https://clue.io/

Up-regulated or higher (47):
ADAM10, ADH5, ARHGAP28, ARID5A, ASRGL1, ATP11A, BATF, BCL2L14, C11ORF48, C11orf71, C2CD5, CA12, CA14, CACYBP, CBLL1, CCL25, CCR9, CD40, CD44, CDHR1, CHRNA1, CLPX, CNTN1, COL8A2, COPZ2,
CPD, CRISP1, CYP2J2, DCAF10, DSG2, DYNC2LI1, EIF1AX, ENTREP3, EP400, ERLIN1, GRID2, GRIK1, JUN, MNAT1, NAXD, NOTCH1, OR2B2, PRCP, REG1CP, RHOV, SLC27A3, VWA7

Down-regulated or lower (15):
ATP6V0A1, CEP135, COPB2, ESR1, EZR, FAM120A, GABBR1, HSPA13, IFNA14, IQSEC3, ITCH, ITIH4, ITM2B, NR4A2, YRDC
